Methylprednisolone succinate_NCI-H23
Homo sapiens, Harmonizome dataset Tahoe Therapeutics Tahoe 100M Perturbation Atlas

Methylprednisolone succinate perturbation in NCI-H23 cell line (Tahoe Therapeutics)

Set type: drug perturbation
Association: gene-drug perturbation associations by differential expression of gene following drug perturbation
Measurement: gene expression by RNA-seq

Increased expression (100):
- TXNRD1 (thioredoxin reductase 1)
- GRAMD1B (GRAM domain containing 1B)
- HSP90AB1 (heat shock protein 90 alpha family class B member 1)
- HNRNPA2B1 (heterogeneous nuclear ribonucleoprotein A2/B1)
- RAD51B (RAD51 paralog B)
- TRIO (trio Rho guanine nucleotide exchange factor)
- XPO1 (exportin 1)
- PRKDC (protein kinase, DNA-activated, catalytic subunit)
- SLC2A3 (solute carrier family 2 member 3)
- IMMP2L (inner mitochondrial membrane peptidase subunit 2)
- KPNA4 (karyopherin subunit alpha 4)
- KDM2A (lysine demethylase 2A)
- TOP2A (DNA topoisomerase II alpha)
- EEF1A1 (eukaryotic translation elongation factor 1 alpha 1)
- SMC4 (structural maintenance of chromosomes 4)
- TFPI2 (tissue factor pathway inhibitor 2)
- OGA (O-GlcNAcase)
- CRIM1 (cysteine rich transmembrane BMP regulator 1)
- PPP6R3 (protein phosphatase 6 regulatory subunit 3)
- EXOC4 (exocyst complex component 4)
- PHIP (PHIP subunit of CUL4-Ring ligase complex)
- ANKRD36 (ankyrin repeat domain 36)
- STAT1 (signal transducer and activator of transcription 1)
- PCBP2 (poly(rC) binding protein 2)
- RTN4 (reticulon 4)
- PCNX1 (pecanex 1)
- NIPBL (NIPBL cohesin loading factor)
- SMCHD1 (structural maintenance of chromosomes flexible hinge domain containing 1)
- YBX3 (Y-box binding protein 3)
- ATP11A (ATPase phospholipid transporting 11A)
- PTK2 (protein tyrosine kinase 2)
- MED13L (mediator complex subunit 13L)
- SNRNP200 (small nuclear ribonucleoprotein U5 subunit 200)
- ZFAND3 (zinc finger AN1-type containing 3)
- BBX (BBX high mobility group box domain containing)
- NCAPD2 (non-SMC condensin I complex subunit D2)
- ANO6 (anoctamin 6)
- MKI67 (marker of proliferation Ki-67)
- CEP192 (centrosomal protein 192)
- TEAD1 (TEA domain transcription factor 1)
- SIPA1L1 (signal induced proliferation associated 1 like 1)
- PABPC1 (poly(A) binding protein cytoplasmic 1)
- IGF2BP3 (insulin like growth factor 2 mRNA binding protein 3)
- ANXA5 (annexin A5)
- NCOR1 (nuclear receptor corepressor 1)
- ZMYM2 (zinc finger MYM-type containing 2)
- ACTR2 (actin related protein 2)
- PPP2R5E (protein phosphatase 2 regulatory subunit B'epsilon)
- USP34 (ubiquitin specific peptidase 34)
- LRPPRC (leucine rich pentatricopeptide repeat containing)
- RICTOR (RPTOR independent companion of MTOR complex 2)
- EIF4B (eukaryotic translation initiation factor 4B)
- PPME1 (protein phosphatase methylesterase 1)
- UBR5 (ubiquitin protein ligase E3 component n-recognin 5)
- PUM2 (pumilio RNA binding family member 2)
- ERRFI1 (ERBB receptor feedback inhibitor 1)
- WNK1 (WNK lysine deficient protein kinase 1)
- YWHAZ (tyrosine 3-monooxygenase/tryptophan 5-monooxygenase activation protein zeta)
- NCKAP1 (NCK associated protein 1)
- KDM3A (lysine demethylase 3A)
- CANX (calnexin)
- SYNE2 (spectrin repeat containing nuclear envelope protein 2)
- TPM3 (tropomyosin 3)
- SMAD3 (SMAD family member 3)
- MIS18BP1 (MIS18 binding protein 1)
- DLGAP5 (DLG associated protein 5)
- ZNF638 (zinc finger protein 638)
- ZNF292 (zinc finger protein 292)
- ERBIN (erbb2 interacting protein)
- CLTC (clathrin heavy chain)
- CEP250 (centrosomal protein 250)
- RLIM (ring finger protein, LIM domain interacting)
- RRM2 (ribonucleotide reductase regulatory subunit M2)
- ERC1 (ELKS/RAB6-interacting/CAST family member 1)
- MARCHF4 (membrane associated ring-CH-type finger 4)
- CSDE1 (cold shock domain containing E1)
- FUT8 (fucosyltransferase 8)
- NCAPG2 (non-SMC condensin II complex subunit G2)
- RASAL2 (RAS protein activator like 2)
- ADGRG6 (adhesion G protein-coupled receptor G6)
- CAPZA1 (capping actin protein of muscle Z-line subunit alpha 1)
- MSH6 (mutS homolog 6)
- AKT3 (AKT serine/threonine kinase 3)
- GATAD2B (GATA zinc finger domain containing 2B)
- NUP153 (nucleoporin 153)
- DYNC1H1 (dynein cytoplasmic 1 heavy chain 1)
- SFPQ (splicing factor proline and glutamine rich)
- ADAR (adenosine deaminase RNA specific)
- PGK1 (phosphoglycerate kinase 1)
- RUSC2 (RUN and SH3 domain containing 2)
- SINHCAF (SIN3-HDAC complex associated factor)
- PRIM2 (DNA primase subunit 2)
- MARCHF7 (membrane associated ring-CH-type finger 7)
- LATS2 (large tumor suppressor kinase 2)
- TPX2 (TPX2 microtubule nucleation factor)
- KCMF1 (potassium channel modulatory factor 1)
- STAG2 (STAG2 cohesin complex component)
- DIAPH3 (diaphanous related formin 3)
- ANKRD36C (ankyrin repeat domain 36C)
- SPTBN1 (spectrin beta, non-erythrocytic 1)

Decreased expression (100):
- GAPDH (glyceraldehyde-3-phosphate dehydrogenase)
- TMSB10 (thymosin beta 10)
- AKAP12 (A-kinase anchoring protein 12)
- EGR1 (early growth response 1)
- PTMA (prothymosin alpha)
- RPL35A (ribosomal protein L35a)
- HLA-B (major histocompatibility complex, class I, B)
- ACTG1 (actin gamma 1)
- MCL1 (MCL1 apoptosis regulator, BCL2 family member)
- HSPA5 (heat shock protein family A (Hsp70) member 5)
- VIM (vimentin)
- MT2A (metallothionein 2A)
- RPS3 (ribosomal protein S3)
- RPS8 (ribosomal protein S8)
- RPL37A (ribosomal protein L37a)
- TPT1 (tumor protein, translationally-controlled 1)
- IER3 (immediate early response 3)
- RPS21 (ribosomal protein S21)
- RPS19 (ribosomal protein S19)
- RPLP1 (ribosomal protein lateral stalk subunit P1)
- RPL31 (ribosomal protein L31)
- YWHAB (tyrosine 3-monooxygenase/tryptophan 5-monooxygenase activation protein beta)
- LOC102724023 (glutamine amidotransferase class 1 domain containing 3B)
- SCD (stearoyl-CoA desaturase)
- IFI6 (interferon alpha inducible protein 6)
- RAB7A (RAB7A, member RAS oncogene family)
- RPL36 (ribosomal protein L36)
- RPS15 (ribosomal protein S15)
- FTL (ferritin light chain)
- INTS6 (integrator complex subunit 6)
- RPS6 (ribosomal protein S6)
- RPL34 (ribosomal protein L34)
- WNT2B (Wnt family member 2B)
- RPL32 (ribosomal protein L32)
- PFN1 (profilin 1)
- POTEF (POTE ankyrin domain family member F)
- RPS29 (ribosomal protein S29)
- GBE1 (1,4-alpha-glucan branching enzyme 1)
- RPL19 (ribosomal protein L19)
- MYL12A (myosin light chain 12A)
- RPL8 (ribosomal protein L8)
- RPLP2 (ribosomal protein lateral stalk subunit P2)
- RPL23 (ribosomal protein L23)
- PRH1 (proline rich protein HaeIII subfamily 1)
- S100A10 (S100 calcium binding protein A10)
- RPS24 (ribosomal protein S24)
- CAVIN1 (caveolae associated protein 1)
- RPS10 (ribosomal protein S10)
- RPL37 (ribosomal protein L37)
- EIF5B (eukaryotic translation initiation factor 5B)
- RPL38 (ribosomal protein L38)
- NCOA7 (nuclear receptor coactivator 7)
- RPS13 (ribosomal protein S13)
- EIF1 (eukaryotic translation initiation factor 1)
- RPL26 (ribosomal protein L26)
- S100A6 (S100 calcium binding protein A6)
- AEBP2 (AE binding protein 2)
- RPS4X (ribosomal protein S4 X-linked)
- RPS12 (ribosomal protein S12)
- VCL (vinculin)
- RPL7A (ribosomal protein L7a)
- ITPR2 (inositol 1,4,5-trisphosphate receptor type 2)
- PSMA7 (proteasome 20S subunit alpha 7)
- RPS17 (ribosomal protein S17)
- LRRC23 (leucine rich repeat containing 23)
- MTHFD1L (methylenetetrahydrofolate dehydrogenase (NADP+ dependent) 1 like)
- RPS27A (ribosomal protein S27a)
- SLC25A37 (solute carrier family 25 member 37)
- PITPNC1 (phosphatidylinositol transfer protein cytoplasmic 1)
- RPS27 (ribosomal protein S27)
- RPL9 (ribosomal protein L9)
- RPL18 (ribosomal protein L18)
- RPL5 (ribosomal protein L5)
- UBB (ubiquitin B)
- MARCKS (myristoylated alanine rich protein kinase C substrate)
- TCIM (transcriptional and immune response regulator)
- TPM4 (tropomyosin 4)
- SEC61G (SEC61 translocon subunit gamma)
- HMGA2 (high mobility group AT-hook 2)
- RPS14 (ribosomal protein S14)
- GNAS (GNAS complex locus)
- RPS25 (ribosomal protein S25)
- IGF2 (insulin like growth factor 2)
- NEK10 (NIMA related kinase 10)
- S100A11 (S100 calcium binding protein A11)
- OSMR (oncostatin M receptor)
- COXFA4L3 (cytochrome c oxidase associated subunit FA4L3)
- GSTP1 (glutathione S-transferase pi 1)
- NAP1L1 (nucleosome assembly protein 1 like 1)
- ATP5F1E (ATP synthase F1 subunit epsilon)
- RPL17-C18orf32 (RPL17-C18orf32 readthrough)
- TRIM59 (tripartite motif containing 59)
- RPS16 (ribosomal protein S16)
- RPL28 (ribosomal protein L28)
- SLC9A1 (solute carrier family 9 member A1)
- JUN (Jun proto-oncogene, AP-1 transcription factor subunit)
- MIDN (midnolin)
- DDIT3 (DNA damage inducible transcript 3)
- CALR (calreticulin)
- EEF1D (eukaryotic translation elongation factor 1 delta)
